# BRD-K60219430_serdemetan_A549_24_h_3.33_um

Organism: Homo sapiens
Source: Harmonizome dataset LINCS L1000 CMAP Signatures of Differentially Expressed Genes for Small Molecules
Set type: small molecule perturbation
Association: gene-small molecule associations by differential expression of gene following small molecule perturbation
Measurement: gene expression by L1000 assay

Increased expression (8):
- CDKN1A (cyclin dependent kinase inhibitor 1A)
- DDB2 (damage specific DNA binding protein 2)
- FDXR (ferredoxin reductase)
- GATA2 (GATA binding protein 2)
- KRT13 (keratin 13)
- SESN1 (sestrin 1)
- TNFRSF10B (TNF receptor superfamily member 10b)
- TNFRSF21 (TNF receptor superfamily member 21)

Decreased expression (5):
CHI3L1, ENO1, IL1R1, LTF, MMP9
